# CPC004 HA1E 6H-na-tosyl-phe chloromethyl ketone-10.0

Organism: Homo sapiens
Source: Enrichr library LINCS L1000 Chem Pert
Set type: genes differentially expressed after treatment with a drug or compound
Resource: https://clue.io/

Up-regulated or higher (103):
ABCA4, ABCC3, ACSF2, ADAM11, ADAM23, ADGRB1, ADRA1A, AGPAT2, AKAP9, ALDOB, AMT, AMZ2, ANKRD12, APEH, APOE, ARF6, ASGR2, ASRGL1, ATF4, B3GALT1, BAX, BMP3, BSPRY, BTN3A3, C2CD5,
CAPRIN1, CAPZA2, CASKIN2, CBLL1, CCL25, CCNA2, CCR3, CD81, CDHR1, CDK6, CDV3, CEP97, CGGBP1, CLEC16A, CLN3, CNMD, CRY2, CYP2W1, DDX18, DICER1, DNASE1L1, DTL, E2F2, ECD, ELF5,
EP300, ERGIC3, ERLIN1, FBXO9, GAS2, GPR22, GTPBP1, HEBP1, HEMK1, HLF, HLTF, HSD17B11, HSP90B1, HSPH1, IGHM, IL16, ITGA2B, KIAA0753, MAIP1, MAP2K2, MAP4K5, MEIS3P1, MELK, MPIG6B, MTMR7,
NBR1, NCR3, PHGDH, PLSCR2, PLSCR4, PLXNB1, PMAIP1, PMM2, POLD4, POP5, PTK2B, RBM15B, REG1CP, RETREG2, RHO, RNF34, SERPINB3, SLC29A1, SLC30A10, SLC38A6, SMC1A, SPPL2B, SQLE, SYNGR3, TMEM258,
TRAPPC3, UTP25, VWA7

Down-regulated or lower (96):
DOCK2 ITGB5 ETF1 MFNG DPY19L2P2 IL1R1 SOX11 DYRK1B RGS2 IARS2 PCLAF AOX1 COPS7B FAM120A ARID5B KCTD5 BCLAF1 PPFIBP2 KIF22 CCL5 BZW1 COPS8 ITGB6 KNOP1 TMEM132A
AKTIP NRCAM ITPR1 MPP3 TSKU SMAD3 LHCGR KLK13 WSB2 REEP4 TOR1AIP1 LDAH HLA-DRA CERS4 CIB2 CDC14B APBB2 SEC63 DCSTAMP PATJ JADE2 RLBP1 CBX8 FZR1 DKK3
CCL18 XBP1 ATXN2L CEP135 ZNF132 DNPH1 PKLR ARL4C APMAP DDO HFE PPIA KCND3 GOLPH3 HAVCR1 CDH6 LPGAT1 ENPP1 DUSP7 COBLL1 CALM1 CD47 ZNF768 WNT7A CACNA1I
PSMD9 SYK ATXN10 F11R AGPAT1 ID4 GUF1 EHMT1 CDKN2D ID3 NRP1 KIR3DL1 CLN8 HNRNPA3 TMCO1 AKR1C3 NPAS2 RIPOR1 CETN2 ALDH7A1 ARHGEF4
